# BRD-K20755323_-666_A375_6.0_h_40.0_um

Organism: Homo sapiens
Source: Harmonizome dataset LINCS L1000 CMAP Signatures of Differentially Expressed Genes for Small Molecules
Set type: small molecule perturbation
Association: gene-small molecule associations by differential expression of gene following small molecule perturbation
Measurement: gene expression by L1000 assay

Increased expression (36):
1060P11.3 ADM CA2 CANX CD55 CXCL8 DDIT3 DNAJB9 EDEM1 G6PD GARS1 GLRX HBB HMOX1 HSP90B1 HSPA13 HSPA1A HSPA5 HSPA6 HSPH1 HYOU1 MANF ME1 NDRG1 PDIA4
PLIN2 RAC2 RAD9A RGCC SDF2L1 SEL1L3 SERP1 SLC33A1 TXNRD1 UGDH XBP1

Decreased expression (7):
- AURKA (aurora kinase A)
- CCND1 (cyclin D1)
- CCNF (cyclin F)
- H2BC8 (H2B clustered histone 8)
- PBK (PDZ binding kinase)
- RPS11 (ribosomal protein S11)
- TOP2A (DNA topoisomerase II alpha)
